# Organoid Myocardial Infarction Batch2 GSE115031 1

Organism: Homo sapiens
Source: Enrichr library RNAseq Automatic GEO Signatures Human
Set type: genes differentially expressed between conditions of a GEO RNA-seq study

Up-regulated or higher (250):
ABI3BP ACAT2 ACTB ACTG1 ACTR3 ADAM12 ADAMTS4 ADAMTS8 ALCAM AMIGO2 ANPEP ANXA5 APBB2 ARF6 ARHGAP22 ARHGDIA ARL4C ARPC1B AVEN AXL BAALC BASP1 BCAR3 BNIP3 BRI3
CA12 CAP1 CAPG CAPN2 CCDC80 CD24 CD276 CD63 CD99 CDH4 CEMIP CLTA CNN2 COL11A1 COL7A1 COLGALT1 CORO1C CPNE7 CPPED1 CSPG4 CSTB CTHRC1 CTSK CTTN DCBLD1
DHCR24 DHCR7 E2F7 EBP ECM1 EDIL3 EHBP1L1 EHD1 ELOVL1 EMP3 ENO1 ENO2 ERO1A ESYT1 FADS2 FAM180A FAP FIBIN FLNA FMNL2 FNIP2 FOSL1 FOXD1 FRMD4A FRMD6
FSCN1 FSTL3 FUCA2 GALNT10 GBA1 GDF6 GDNF GJB2 GLIPR1 GPNMB GPR176 GREM1 GSTO1 HAS2 HMOX1 HS3ST3A1 HS3ST3B1 HSD3B7 INHA INHBA IQGAP1 IRAK1 ISLR ITGA5 ITGB5
ITGBL1 ITPR3 KANK4 KCNN4 KIAA1549L KIF5C KLF2 KLF4 KLF6 KRT7 LAMA1 LAMP1 LASP1 LCP1 LDHA LGALS1 LIMK1 LPXN LRRC15 LRRC32 LSS LTBP2 MAPK4 MARCHF4 MCUB
MEGF6 METRNL MFAP2 MFAP5 MGLL MLPH MLXIP MME MMP14 MMP2 MSANTD3 MSMO1 MSN MT1E MT1X MT2A MXRA8 MYH9 MYO10 MYO9B NAGK NDRG1 NEDD9 NET1 NEU1
NFASC NIBAN2 NPC1 NPC2 NR4A1 NTM NTN4 OLFML3 P4HA3 PDCD1LG2 PDGFC PDP1 PEG10 PFKL PFN1 PGK1 PIEZO1 PKM PLAUR PLEKHA2 PLOD2 PLP2 PLPP4 PNP PPP1R13L
PPP1R14BP3 PPP1R15A PRR5L PTMS PTPRF PTPRN PXDN PXN RAB32 RAB3B RALA RBP4 RHOA RHOB RPP25 RRAGC S100A10 S100A11 SAMD9 SCD SDC1 SEMA7A SERINC2 SERPIND1 SERPINE2
SFXN3 SGCD SGK1 SH3BGRL3 SLC16A2 SLC16A3 SLC2A1 SLC38A5 SLC6A17 SLC7A8 SNX8 SPECC1 SPHK1 SPOCK1 SPON2 SQLE STC2 STK10 STMN3 STT3A SULF1 SWAP70 SYNC TAGLN TBC1D2
TCF7 TEK TENM3 THBS1 TIMP3 TIPE3 TM4SF1 TMBIM1 TMEM200A TMSB4X TNFSF4 TPBG TPM3 TPM4 TPST2 TRAM2 TRH TSPAN5 UAP1L1 UBASH3B VAT1 VEGFA VIM WNT5B YWHAH

Down-regulated or lower (250):
SSBP2, MYZAP, DGAT2, SAT1, TRIM55, CLU, CHRM2, CPM, RBM20, MYH7B, ZNF436, BMP5, TSPAN18, ISOC1, SSPN, ALPK2, B4GALNT3, C10orf71, KCNJ4, DMD, SYNPO2, TECRL, RPE65, POM121L9P, XPO4,
CASQ1, FAM78A, PPM1K, LACC1, NRAP, FBN2, BCAM, HSPB7, OLFML2B, ARL5A, CDH8, ADD2, LDB3, AKAP6, ADCY6, MYLK3, PI15, RCSD1, DLX3, HTRA3, SLC16A12, MTSS1, FNDC5, CAPN3, JPH2,
SULT1E1, WI2-1896O14.1, CCDC69, PPP1R14C, COL9A1, LMOD3, FGF12, MYOM1, PEBP4, SLC35D3, RAVER2, RASL10B, STARD4, RASSF4, SYNM, PIK3R3, SLMAP, TXNIP, ENPP2, PHLDB2, FABP3, MYOCD, MLIP, CACNA1G, C3orf80,
AC013461.1, CMKLR1, LMOD2, NEBL, LRATD2, TNNI1, GPRIN3, GNG7, PITPNM3, MYL4, CDK18, APOBEC2, GPR22, LMOD1, HIP1, OSBP2, IGFBP3, PPP1R3A, TCAP, CCND2, COQ8A, KLHL13, CDKN1A, A2M, HSPB3,
KLHL31, TNNI3, MFGE8, TNNT1, KCNQ1, TRIM63, ITGB1BP2, SPHKAP, TRDN, ASS1, CAMK2B, ACVR2B, G0S2, XIRP2, HSD11B1, PIK3R1, MYL2, CAND2, FILIP1, COL21A1, TBC1D8, RASD1, MMD, S1PR3, UNC45B,
ATP1B4, BMP7, RYR2, SPON1, C7, ATP1A2, ALDH1A3, ACTA1, C4B_2, ADCY5, CORIN, EXTL1, PPP1R12B, CXCL5, IL1R1, REV3L, PLEKHA7, TOM1L2, STYXL2, EDA2R, MYH7, ALPL, PDE4DIP, ZSCAN18, ATP1B2,
FXYD1, ABCA8, PRKAR2B, SELENOP, TSHZ2, CH17-472G23.4, CRYAB, CTNND2, SEMA6C, MEF2A, PTCHD4, HRC, KLHDC8B, NEXN, CPNE5, ST8SIA5, FGF7, SIPA1L2, EIF4A2, HSPB8, SLC27A6, MYBPC3, RAB9B, ANGPT1, KIF13A,
POPDC2, FRMD3, ADPRHL1, CLGN, SMPX, TMOD1, GMPR, FITM2, NCAM1, HCN4, KALRN, PRICKLE1, PLEKHA5, PLPPR4, SLC8A1, OBSCN, OLFM2, S1PR1, ACTC1, DNAJB5, VCAM1, DGKI, TGFB2, JAK2, VSNL1,
MTUS2, CTNNA3, C14orf180, ACTN2, GCNT2, ANO5, DMPK, NES, SH3BGR, PCSK1, NREP, EPHA7, NDRG2, PKP2, CYP2J2, NFIA, BRINP3, PLCXD3, MASP1, KCNA1, DDIT4, UBE2H, CNTFR, SLC5A1, CORO6,
TBX5, MTUS1, CLIC5, VWC2, MITF, KLHL41, XIRP1, SVIL, SESN3, CCDC141, HSDL2, C4A, SMYD1, PLN, SMAD3, ALDOC, CYP1B1, MYOZ2, SPEG, SORBS1, PKIG, KCNA4, INKA2, EHD3, FBXO40

Study: GSE115031
